Compound: triamterene
Species: Homo sapiens
Database: DSigDB
Evidence: expression signature from Connectivity Map microarrays

Down in HL60 cells (5):
PICALM, DLGAP5, CENPE, ADRB2, KIF20A

Up in PC3 cells (2):
- CXCL8 (C-X-C motif chemokine ligand 8)
- HERPUD1 (homocysteine inducible ER protein with ubiquitin like domain 1)
